aminophenazone-4481
Homo sapiens, Harmonizome dataset CMAP Signatures of Differentially Expressed Genes for Small Molecules

Set type: small molecule perturbation
Association: gene-small molecule associations by differential expression of gene following small molecule perturbation
Measurement: gene expression by microarray

Increased expression (98):
ABCC3 ALK ALPK1 ANP32A-IT1 APAF1 AQP4 ARHGEF17 BATF3 BLVRA CACNG4 CASP10 CD34 CDK18 CETN1 CHRNB3 CNTFR COL11A2 CR1 CTIF CUL3 DGCR5 DHX34 DNAI4 DZIP1 EPM2A
EXOG FBLN1 FLJ21369 FPR1 GAB1 GHRHR GINS4 GLP1R GNL3L GPATCH4 GPT GREB1L HSPG2 ICOSLG IL10 INA ITGA8 KAT2A KCTD14 KIAA0319L KIF1C KLHL4 KMO KRT7 LAMC3
LGALS8 LIME1 LINC00312 MCF2L MFAP3L MFGE8 MICAL2 MINK1 MMP17 MNMIP1 MORN1 NCAM2 NELL2 NFATC3 NPR1 NRF1 PAOX PAPPA2 PEX5L PGAP4 PLXNB1 PRDM12 PSG6 RAB40A RAPGEF5
RECQL5 REEP1 RFPL1 RFPL2 RNF208 RPL35A RUNX1 SLC16A6 SLC5A2 SLC7A9 SMPD2 SPON1 SPRR1A SREBF2 TACR1 TET3 TMPRSS6 ZBED4 ZFP64 ZFPM2 ZHX3 ZMYND8 ZSCAN2

Decreased expression (100):
- ABHD8 (abhydrolase domain containing 8)
- AFAP1 (actin filament associated protein 1)
- APBB1 (amyloid beta precursor protein binding family B member 1)
- ARL15 (ARF like GTPase 15)
- ARSJ (arylsulfatase family member J)
- ASAP1-IT1 (ASAP1 intronic transcript 1)
- ASB7 (ankyrin repeat and SOCS box containing 7)
- ATG16L1 (autophagy related 16 like 1)
- BACH2 (BACH transcriptional regulator 2)
- BCAS3 (BCAS3 microtubule associated cell migration factor)
- BEX1 (brain expressed X-linked 1)
- BEX4 (brain expressed X-linked 4)
- BICC1 (BicC family RNA binding protein 1)
- BTC (betacellulin)
- BTF3P12 (basic transcription factor 3 pseudogene 12)
- C14orf93 (chromosome 14 open reading frame 93)
- CALCOCO1 (calcium binding and coiled-coil domain 1)
- CAPN15 (calpain 15)
- CBX8 (chromobox 8)
- CCNT1 (cyclin T1)
- CDHR2 (cadherin related family member 2)
- CEP295 (centrosomal protein 295)
- CGREF1 (cell growth regulator with EF-hand domain 1)
- CIAO3 (cytosolic iron-sulfur assembly component 3)
- CNNM1 (cyclin and CBS domain divalent metal cation transport mediator 1)
- CNTNAP3B (contactin associated protein family member 3B)
- CRYBA2 (crystallin beta A2)
- DPF3 (double PHD fingers 3)
- ECM1 (extracellular matrix protein 1)
- EN1 (engrailed homeobox 1)
- FKBP10 (FKBP prolyl isomerase 10)
- FKBP1B (FKBP prolyl isomerase 1B)
- FSTL3 (follistatin like 3)
- FUT1 (fucosyltransferase 1 (H blood group))
- GALNT14 (polypeptide N-acetylgalactosaminyltransferase 14)
- GMPR (guanosine monophosphate reductase)
- GPR19 (G protein-coupled receptor 19)
- GPR3 (G protein-coupled receptor 3)
- H1-3 (H1.3 linker histone, cluster member)
- H3C8 (H3 clustered histone 8)
- HOOK1 (hook microtubule tethering protein 1)
- HOXC5 (homeobox C5)
- HOXC8 (homeobox C8)
- IKZF5 (IKAROS family zinc finger 5)
- IL11RA (interleukin 11 receptor subunit alpha)
- IMPACT (impact RWD domain protein)
- KBTBD4 (kelch repeat and BTB domain containing 4)
- KLF2 (KLF transcription factor 2)
- LMTK1 (lemur tail kinase 1)
- LOC202181
- LRRC61 (leucine rich repeat containing 61)
- LY86 (lymphocyte antigen 86)
- MAGEF1 (MAGE family member F1)
- MAPK12 (mitogen-activated protein kinase 12)
- MECR (mitochondrial trans-2-enoyl-CoA reductase)
- MINDY3 (MINDY lysine 48 deubiquitinase 3)
- MOCS3 (molybdenum cofactor synthesis 3)
- MTNAP1 (mitochondrial nucleoid associated protein 1)
- MUM1
- MYH15 (myosin heavy chain 15)
- NHLRC2 (NHL repeat containing 2)
- OR7E47P (olfactory receptor family 7 subfamily E member 47 pseudogene)
- PAQR6 (progestin and adipoQ receptor family member 6)
- PARM1 (prostate androgen-regulated mucin-like protein 1)
- PAX9 (paired box 9)
- PBLD (phenazine biosynthesis like protein domain containing)
- PHEX (phosphate regulating endopeptidase X-linked)
- PLCB3 (phospholipase C beta 3)
- POLL (DNA polymerase lambda)
- PTPRE (protein tyrosine phosphatase receptor type E)
- PWAR5 (Prader Willi/Angelman region RNA 5)
- RAB3A (RAB3A, member RAS oncogene family)
- RANBP17 (RAN binding protein 17)
- RNF25 (ring finger protein 25)
- RWDD2A (RWD domain containing 2A)
- SCML2 (Scm polycomb group protein like 2)
- SLC39A1 (solute carrier family 39 member 1)
- SLC5A5 (solute carrier family 5 member 5)
- SMG1 (SMG1 nonsense mediated mRNA decay associated PI3K related kinase)
- SPEG (striated muscle enriched protein kinase)
- SPRYD7 (SPRY domain containing 7)
- SRD5A3 (steroid 5 alpha-reductase 3)
- STEEP1 (STING1 ER exit protein 1)
- TAGLN (transgelin)
- TAOK1 (TAO kinase 1)
- TBC1D17 (TBC1 domain family member 17)
- TBC1D19 (TBC1 domain family member 19)
- TCTN2 (tectonic family member 2)
- TGFBR3 (transforming growth factor beta receptor 3)
- TMCC2 (transmembrane and coiled-coil domain family 2)
- TRAPPC14 (trafficking protein particle complex subunit 14)
- TSC22D4 (TSC22 domain family member 4)
- TTLL7 (tubulin tyrosine ligase like 7)
- VEGFB (vascular endothelial growth factor B)
- ZNF214 (zinc finger protein 214)
- ZNF253 (zinc finger protein 253)
- ZNF552 (zinc finger protein 552)
- ZNF675 (zinc finger protein 675)
- ZNF711 (ZFX family zinc finger ZNF711)
- ZSCAN31 (zinc finger and SCAN domain containing 31)
